Allyl Alcohol-25 mg/kg in Saline-Rat-Kidney-3d
Rattus norvegicus, Enrichr library DrugMatrix

Set type: genes differentially expressed in rat or human cells and tissues after a compound
Resource: https://ntp.niehs.nih.gov/drugmatrix/

Up-regulated or higher (299):
Acaa2, Acadl, Acadm, Acox1, Acsl1, Acsm2, Acta2, Acyp1, Agxt2, Akr7a3, Alad, Alg2, Amacr, Ammecr1l, Apoa1, Apoe, Aqp7, Arf4, Arf5, Aspg, Atp1b1, Atp5f1d, Atp5mf, Atp5pb, Atp6v1f,
Baz1b, Bbs2, Bdh2, Brd2, Bri3, Btf3, Bzw1, C18h18orf32, C1qa, C5h1orf210, Calb1, Calml4, Card19, Cavin1, Cbr4, Cd63, Cd74, Cdc50a, Ces1c, Chd1l, Chpt1, Churc1, Ciao2a, Cib1, Cltrn,
Cmbl, Comt, Cope, Cops9, Cpq, Cpt1a, Crem, Crym, Cryz, Ctsd, Ctsh, Cubn, Cyp2e1, Cyp4a8, Dao, Dcn, Dcxr, Decr1, Dhfr, Dio1, Dmgdh, Dnaja2, Dpys, Dstn, Dusp11,
Dynll1, Eci3, Egf, Eif4a1, Emc3, Enpep, Ephx1, Ephx2, Fah, Fam20c, Farsb, Fbp1, Fbxo9, Fkbp5, Fmnl1, Fmo1, Fmo3, Folr1, Fth1, Fuca1, G0s2, Gadd45gip1, Gamt, Gatm, Gchfr,
Gclm, Ggh, Glyatl2, Gnpnat1, Gprc5c, Grhpr, Grpel1, Gsta2, Gsta3, Gstp1, Hacl1, Hadh, Hadhb, Hdip1, Herpud1, Hibadh, Hif1a, Higd2a, Hnmt, Hnrnpf, Hoga1, Hspa5, Hspa8, Iah1, Ibsp,
Idh3g, Igfbp3, Itprid2, Kcna2, Kdelr2, Kgd4, Khk, Kiaa1191, Klc4, L3mbtl2, Lage3, Lamtor2, LOC685548, Lrp2, Luc7l2, Lypla1, Lyz2, Macroh2a1, Manf, Mcrip2, Mdh2, Mgp, Mgst1, Mif, Mpc1,
Mpst, Mrpl53, Mrps14, Mrps25, Mrps5, Mrps7, Msrb1, Nat8f3, Ncbp1, Ndel1, Ndufb8, Ndufs2, Ndufs6, Nfe2l2, Nherf1, Nipsnap1, Nit1, Nit2, Nlrp6, Nme2, Nr1h4, Nr2f2, Nrep, Nubp1, P4hb,
Papolb, Pck1, Pdcd6ip, Pdia3, Pdk2, Pebp1, Perp, Pex11a, Pfdn5, Pgap6, Pgrmc1, Pklr, Plaat3, Plekhb2, Pold4, Ppp1ca, Ppp1cc, Ppp2ca, Prdx1, Prkar1a, Psma4, Psmb4, Psmb7, Psmc5, Psmd3,
Ptcd3, Pxmp4, Rab11b, Rab5if, Raly, Rdh5, RGD1563521, RGD1564906, RGD1565889, Rida, Rims2, Rnasek, Rnf5, Rpl10, Rpl13a, Rpl29, Rpl32, Rpl35a, Rpl39, Rpl6, Rps10, Rps17, Rps20, Rps3a, Rps5,
Rps8, Rpsa, Rrp7a, Sar1b, Sarnp, Sccpdh, Scoc, Scp2, Sctr, Sec31a, Selenop, Selenow, Slc13a2, Slc22a1, Slc22a12, Slc22a5, Slc25a10, Slc25a20, Slc27a2, Slc37a4, Slc3a2, Slc7a7, Slco1a1, Smad4, Smndc1,
Snrpel1, Sod1, Son, Sparc, Spp2, Srsf11, Srsf5, Stard10, Stmp1, Stradb, Sub1, Suclg1, Swi5, Tarbp2, Tff3, Tgm2, Thnsl2, Timm13, Tmbim6, Tmed2, Tmem11, Tmem205, Tmlhe, Tnfrsf12a, Tnfsf12,
Tns1, Tomm20, Tpt1, Trappc5, Trappc6a, Trir, Tuba1b, Uba2, Ube2b, Ube2v2, Ubl3, UGT1A6, Umod, Uqcrc2, Use1, Usp2, Usp40, Utp3, Vps29, Vps51, Vps72, Xylb, Zfp354a, Zfp746

Down-regulated or lower (301):
Abcb10, Abhd14b, Abhd17c, Acbd3, Acss2, Actl6a, Acy1, Adam15, Adora3, Adprs, Adss2, Aifm1, Akr1a1, Akr1b1, Alas2, Aldh6a1, Anapc5, Ankmy2, Anp32a, Anpep, Anxa1, Apcs, Apoo, Atf3, Atp5f1a,
Atp5mc1, Atp5mc3, Atp5po, Atp6ap2, Atp6v1a, Atp6v1h, Banf1, Bckdhb, Bex3, Bkgd, Bloc1s2, Bmal1, Bnip3l, Btg2, C13h1orf115, Calm3, Canx, Cavin3, Ccdc47, Cdhr5, Cdipt, Cggbp1, Chmp5, Chst10, Cisd1,
Cln6, Cnot2, Cnppd1, Coa5, Commd8, Copb1, Coprs, Cops4, Copz1, Cox18, Cryab, Csde1, Ctla2a, Ctnnal1, Ctsl, Cuta, Cwc27, Cxxc5, Cyb5a, Cycs, Ddc, Ddit4l, Defb1, Depp1, Dhrs1,
Dhrs11, Dnaaf9, Dnajc15, Dnpep, Dpagt1, Dram2, Dus1l, Dusp7, Eef1b2, Eif4g2, Eif5, Emc10, Epcam, Ezr, Fahd2a, Fbxo21, Fbxo7, Fbxw5, Flna, Fn3k, Fos, Furin, Fxyd2, G6pc1, Gabarap,
Gabpb1, Gadd45a, Gal, Gars1, Gc, Gk, Glb1, Glod5, Glul, Gnb1, Gpat4, Gpx3, Grn, Gstt3, Guk1, H1f0, Hao2, Hbs1l, Hexa, HIST1H4B, Hk1, Hmga2, Hmgn1, Hmgn3, Hpcal1,
Hsbp1, Id2, Igfbp2, Igfbp5, Ing4, Inhbe, Inmt, Ints14, Ip6k1, Irf2bpl, Isg20l1, Isyna1, Kank1, Klc1, Pnp, Krt7, Lamp1, Lamtor1, Ldha, Lmbrd1, LOC100912041, LOC302085, Lsm14a, Ltap1, Lzts2,
Mal2, Manba, Map4k3, Mbd3, Mccc1, Mesd, Micos10, Mims1, Mrfap1, Mrpl15, Mrpl28, Mrps24, Msmo1, Ndrg1, Ndufa3, Ndufa5, Ndufaf8, Ndufb10, Ndufb11, Ndufb5, Nek7, Nid2, Nlgn2, Nnt, Notch2,
Npc2, Nsmaf, Nudt16l1, Nudt7, Nupr1, Odc1, Osbpl9, Osgin1, Pabir1, Pacc1, Pah, Papss1, Park7, Pecr, Pgk1, Phb2, Phpt1, Pkig, Plac8, Plau, Plcg1, Pmvk, Pnrc1, Podxl, Popdc2,
Ppp1r1a, Prkra, Prp2, Prph, Prr13, Psat1, Psmb3, Psph, Ptgds, Pttg1ip, Puf60, Rab17, Rab29, Rab6a, Rbm8a, Rbpms2, Rhcg, Rnf10, Rnpep, Rpl10a, Rpl12, Rpl23, Rps15, Rps19, Rps6,
Rtl8a, S100a1, S100a16, S100a4, Sdhb, Sephs2, Sert1, Sf3b2, Sft2d2, Skap2, Slc12a7, Slc16a1, Slc17a5, Slc19a1, Slc25a30, Slc31a2, Slc35b3, Slc45a3, Slc6a18, Smpd1, Snw1, Snx3, Sostdc1, Spp1, Sptbn1,
Sptlc1, Src, St3gal6, Stat3, Sult1c2a, Sumf2, Sumo3, Sypl1, Tacr1, Tagln2, Tbc1d14, Tbca, Tceal9, Tcp1, Tfrc, Thada, Tjp1, Tmed7, Tmem134, Tmem147, Tmem14c, Tmem150a, Tmem256, Tmem50a, Tmem50b,
Tmpo, Tollip, Tpcn1, Tprg1l, Trim2, Trim35, Triobp, Tsen34, Tspan3, Tubb4b, Txn1, Txnip, Uap1l1, Ubl4a, Uqcrh, Uso1, Vdac2, Vdac3, Wdr83os, Wfdc2, Xpo7, Ybx3, Zfand6, Zfp36l1, Zfp469,
Zfx
